# Cyclothiazide

Organism: Homo sapiens
Source: Enrichr library LINCS L1000 Chem Pert Consensus Sigs
Set type: genes differentially expressed after treatment with a drug or compound
Resource: https://maayanlab.cloud/sigcom-lincs/#/Download

Up-regulated or higher (243):
ABHD17A, ACE2, ACKR3, ACTG2, ACTL6A, ACYP1, ADD3, ADM, AFP, AHR, ALDH1A2, ALDH1A3, AP3S1, AP5M1, AQP9, ARL6IP1, ASAH1, ASS1, BBX, BCL2A1, BIN1, BMI1, BNIP3L, BST2, C1R,
C1S, C2CD5, CALD1, CASP3, CBX3, CCL20, CCNB2, CCNC, CCND1, CD46, CDH2, CDK1, CDKN1B, CDKN2C, CDKN3, CDR2, CEBPB, CENPU, CGRRF1, CHI3L1, CMC2, COL11A1, COMMD8, CPNE3, CRYZ,
CSRP1, CSRP2, CTSL, CXCL6, CXCL8, DACT1, DDAH1, DES, DHRS2, DKK1, DNAJA3, DNAJB14, DNTT, DPYSL2, DUSP6, EFHD2, EMP2, ENOPH1, EPB41L2, ERGIC2, FABP1, FAM131A, FANCL, FBXO3, G0S2,
GALNT1, GALNT6, GATA6, GCA, GCH1, GLS, GLT8D1, GNG10, GNPTAB, GPN3, GREM1, HAPLN1, HMGB2, HMGCS1, HSD11B1, ICAM2, IFI6, IFT20, IFT25, IGF2BP2, IL1B, IMPA1, ISCU, ISL1, ISLR,
ITM2B, JMJD6, KAZN, KCTD12, KIF20A, KRAS, KRT7, LACTB2, LAPTM4A, LGALS1, LIMS1, LPAR1, LY96, LYPLA1, LYZ, MAGEB2, MARCKS, MELK, MOAP1, MSMO1, MTERF3, MTRR, MXRA7, MYBL1, MYL12B,
MYL9, NAMPT, NAT1, NCKAP1, NDUFA5, NEK7, NPY, NSL1, NUP54, NUSAP1, ORC4, OSBPL8, PAGE4, PCLAF, PCNA, PDGFRA, PDLIM3, PDPK1, PEG10, PENK, PGRMC1, PHF20, PHTF2, PMS1, PNMA2,
POLB, PRKCA, PRPS2, PSMC3IP, PTP4A2, PTPRD, PTX3, RAB31, RAB40B, RAP2A, RAPGEF5, REEP1, RGS4, RHOB, RNF11, RRM2, RSRP1, RTN1, S100A8, S100P, SACM1L, SAMD4A, SAP30, SCG5, SCML1,
SCRG1, SGCE, SH3YL1, SHQ1, SKP2, SLC25A32, SLC25A4, SLC25A46, SLC35A3, SNX2, SNX4, SOD2, SPAG16, SPCS3, SPINK1, SPOCK1, SRGN, SS18L1, SSBP2, STMN2, SUB1, SV2C, TAGLN, TBC1D31, TBPL1,
TCEAL9, TEAD1, TIA1, TIMM9, TMEM106B, TMEM14A, TMEM165, TMEM50A, TMEM70, TMOD1, TMSB15A, TNFAIP3, TNFAIP6, TNIP1, TNNI2, TOP2A, TOX, TPD52L2, TPM1, TPM2, TRAPPC3, TRAPPC4, TRIM37, TRMT61B, TSNAX,
TSPAN7, TSPAN8, UBR7, UGCG, UGT2A3, USP1, VAPA, VCAM1, WASL, WNT5A, XAF1, ZBED8, ZC2HC1A, ZMIZ1, ZNF706, ZNF91, ZW10, ZWINT

Down-regulated or lower (245):
SEC14L1, GGA2, PERP, CA2, IL4R, HLA-DMB, HLA-DRA, DBN1, RGCC, PGD, CFAP298, FASN, ERMP1, NTS, PRKDC, FHL2, DDR1, TFPI2, CHP1, CAPG, ACKR1, SELENBP1, CHD7, ZBTB5, CD38,
MET, STAP1, CD59, ZNF532, GNAS, VWF, BTG2, PSMC3, WNT5B, ARID1A, IGFBP3, TRAF3, SLC7A1, EIF5A, UBAP2L, IVNS1ABP, PRPF8, COL15A1, PCDH9, SSRP1, CERS2, CD163, PRCP, DPP3, SLPI,
ALDH1A1, TIMP4, NOTCH2NLA, NR4A2, GRB14, PON3, RDX, KRT13, SCUBE2, SERPINA3, GPI, TPP1, PLPP1, RBM5, ID1, LTBP2, STT3A, CES1, SHMT2, TNC, MLPH, PRDX6, MYCBP2, UCHL1, GANAB,
EMP1, PLTP, CYBA, POMZP3, NOTCH2, IRS2, FBL, MFNG, RREB1, FOSB, MYC, PDZK1, SNTB1, HLA-DQA1, EREG, HSPB1, CBS, PLIN1, CFD, MUC16, CDH1, HSPB8, BAG6, FMO2, TFF3,
RRP1B, HMGA1, CYP26A1, NT5E, AKR1C2, CHRDL1, MDC1, ID3, LAPTM4B, LAMA4, KANK1, HSPA5, YBX3, AKR1B1, KMT2A, CCL19, ZNF395, ADAM28, ACLY, CPA3, RBBP4, LAMC1, SPARCL1, C3, AHNAK,
MYO10, AHNAK2, NUP133, DUSP4, TIMELESS, PHKA1, AQP1, AP2B1, DUSP14, BRD7, HLA-DPB1, SETD5, GPNMB, BECN1, CASC3, MED24, HLA-DRB1, KRT18, ATP8B4, ELAVL1, EIF2S3, PGM1, HSPG2, CEACAM1, NFYA,
HSPH1, STEAP3, POLDIP3, SEL1L3, HLA-DOB, SF3A1, SCAF8, CFI, NPC1, RAC2, UBR4, HLA-B, AEBP1, MALL, TATDN2, ALDH18A1, CS, CYTIP, MUC5B, EPCAM, SELENOP, ECPAS, SEC16A, MGLL, NQO1,
PDE8B, S100A2, ARL4C, XPO7, IPO7, TESC, PRAME, LRP8, WFDC2, NFE2L2, GBP2, ITGA6, SRPX, FUCA1, KRT5, CDK2, CBX5, FABP4, FKBP10, MECOM, NELL2, NFKB1, SLC16A1, ZC3HAV1, ZC3H4,
RNPEP, HSPA4, MYO5A, LTF, ABCF1, TRIP12, CHD1L, CSTB, DHX8, ABCF2, PLCG2, ARID5B, ASXL2, CAV1, PIAS3, SETDB1, SRRM1, SON, PFKFB3, TOMM22, FKBP4, SET, SLC7A11, CELSR1, PSMD11,
SF1, TPD52L1, KRT6A, PRNP, SCRN1, CANX, PRRC2B, JAK1, IQGAP1, CD9, FNDC3B, PRSS23, KRT15, ANXA1, SFTPD, HUWE1, EIF4B, ADGRF5, DHRS9, STC1
